Organism: Homo sapiens
Source: CM4AI KOLF21J CRISPRi Gene Perturbation Atlas, Harmonizome

Up-regulated genes (229):
ABCA9, ACOX2, ACTL8, ADAM8, ADAP2, ADCY10, ADGRA1, ADIPOR2, ALOXE3, ANXA1, ANXA8, APOBEC3H, APOD, AQP9, ARGLU1, ARL6IP5, ASGR2, ATP13A4, ATP6V1C1, B4GALNT1, BARHL1, BARX2, BCO1, BCO2, BSX,
BTG4, C12orf71, C2CD4D, C6, CALY, CAPN9, CCER2, CD53, CDK7, CEL, CES3, CFP, CHRNA5, CHTF8, CIMAP1B, CLDN22, CLEC19A, CLRN1, COL15A1, COL19A1, COPZ2, COX7A1, COX8C, CRYGN, CXCL13,
CXCL16, CYP2D6, CYP3A43, DAND5, DMRT1, DNPH1, DOK1, DRC7, DRP2, DUSP28, DYNC1I2, ECM1, EDN3, ENPP3, FAM162B, FBXO31, FCMR, FNDC7, FOXH1, FPR1, FZR1, GALR3, GAREM1, GASK1B, GBP6,
GBX1, GGT5, GINS3, GJA9, GLO1, GMNC, GNA15, GOLGA6L7, GPR150, GSC, GUCY2D, GUCY2F, H2BC26, HCRTR1, HIGD1C, HLA-DMB, HMX1, HPGDS, HSP90AB1, ICAM5, IL11RA, IL17B, IL4I1, IMPA1, IP6K3,
ITGA10, ITGA4, KCNH3, KCNK15, KIAA0408, KIAA2012, KLHL1, KLHL41, KRT3, KRT72, LBR, LCT, LGALS7B, LOC124903372, LRRC7, LY6G6D, LYZL6, MAGEA10, MANF, MATCAP2, MECOM, MEOX2, METTL15, MLIP, MOCS3,
MORN5, MT1M, MUC5B, MXD3, NCR3LG1, NDUFS5, NECTIN4, NFE2, NPAP1, NT5E, NUDCD1, OOSP1, OR2AG1, OR56A3, ORC2, P2RX6, PAQR8, PASD1, PCDH12, PCDHGB1, PCDHGB4, PGM2L1, PIWIL1, PLCD1, PNPLA1,
PPP6C, PRDM9, PRSS33, PSORS1C2, QRFP, RAD50, RGPD4, RGS8, RHOJ, RNASE4, RNF175, RNF227, RNF32, ROBO4, RUFY4, S100Z, SBDS, SDCBP, SERPINB5, SERTM1, SFPQ, SLA, SLC10A4, SLC12A3, SLC17A1,
SLC18B1, SLC1A2, SLC22A1, SLC25A24, SLC6A15, SLC6A7, SLITRK3, SMIM17, SMYD1, SOHLH1, SP100, SPATA22, SPTB, SSC5D, STAB1, STARD13, STPG4, SYNPO, SYT15, SYT15B, SYT2, TAFA3, TBC1D28, TBX15, TCL1A,
TERF1, TFEC, TGM1, THEMIS, TMEM236, TMOD4, TMPRSS15, TNFRSF10C, TNFRSF19, TNFSF9, TPRX1, TRPM5, TRPV3, TTLL7, UBE2L5, UPK3BL2, VPS13C, WFDC8, XKR3, XRCC5, ZBED6, ZBTB16, ZNF3, ZNF441, ZNF503,
ZNF554, ZNF582, ZNF835, ZSCAN32

Silenced gene: TBC1D9B
